LJP006 BT20 3H-nintedanib-3.33
Homo sapiens, Enrichr library LINCS L1000 Chem Pert

Set type: genes differentially expressed after treatment with a drug or compound
Resource: https://clue.io/

Up-regulated or higher (20):
PTGER4, FGG, GABRP, AEBP1, FGA, S100P, HP, ETV1, LTF, NME4, RFX5, COQ8A, SCD, FGB, HLA-DQA1, DCN, AGL, CP, COG7, CCDC92

Down-regulated or lower (31):
EGR3 NGRN HBEGF ADM CD24 NTRK2 NR4A1 KLF10 CD52 IER3 DCLK1 FOSL1 CREB1 COA1 PFKFB3 ZDHHC6 MAFF CXCL14 FN1 SPARC EIF4A1 CDKN1A ZNF91 TUBB2A EGR1
MATN2 HES1 CCNE2 PHLDA2 DUSP5 OLFM4
